Silenced gene: NUFIP1
Species: Homo sapiens
Database: CM4AI KOLF21J CRISPRi Gene Perturbation Atlas, Harmonizome

Up-regulated genes (69):
ARMCX5, AXIN1, BKGD, C17orf67, C8orf82, CAV3, CDC50A, CERS1, CHDH, CLMB, CMTR2, COQ10A, CORO1B, DCC, DHX32, EPHX2, FBXO10, GABRG2, GCDH, GTF2H2, H1-4, IGSF3, KBTBD7, LMCD1, MINDY2,
MMP24OS, MUS81, MYO3A, NOS1, NPY1R, ONECUT1, PCCA, PDE4DIP, PIGS, PLEKHH2, PLPBP, POMK, POU3F1, PPP2R1B, PRDM4, PRRT2, PRSS23, QPCT, SBF1, SCN11A, SERINC1, SLC17A9, SNURF, SRCAP, STX10,
TACR3, TARS3, TCAF1, TCEAL7, TFAP2C, TMEM200A, TMEM263, TRIQK, TSHZ2, UBLCP1, URGCP, VEGFC, VWF, WDR86, WDR90, ZNF512B, ZNF518B, ZNF598, ZSCAN31
